# GSE178340 1 V 3 CARFILZOMIB HUMAN

Organism: Homo sapiens
Source: Enrichr library RummaGEO DrugPerturbations 2025
Set type: genes differentially expressed after treatment with a drug or compound
Resource: https://rummageo.com/

Up-regulated or higher (128):
PCYT1A, FCRL3, PSMD14, ST3GAL1, VCP, RNF10, KLHL6, GSR, CSDE1, CTSO, PSMB7, TALDO1, GBP4, GALNT2, GAPDH, TPT1, SFTPA2, CEP350, GALM, TMTC1, TRIM31, ITGB7, ACADVL, HAPSTR1, HSD17B12,
ATP6V1G1, NFE2L1, TXNL1, ATP6V1A, CABLES1, HSPA1B, RAD23B, SCD, ARHGEF2, WHRN, TLR6, EEF1A1, CPNE5, ITPK1, INPP4A, AIM2, DGKG, UNC13B, MED13, IGFBP3, CYP26A1, SARAF, TXNRD1, UBXN4, GARS1,
CCL3L1, SDC1, AGTPBP1, ATP6V0A1, SUPT6H, MYO5A, MFGE8, MBNL2, AQP3, FTL, CLCN3, GABARAPL1, ABCB6, SLC25A20, PSMD3, NOTCH2, HSPA9, CTSD, OAS1, JAG1, APOL1, ENC1, MDM2, TRRAP, CYB5R1,
CLU, PSMA1, TBCA, STK17A, UBR2, GNS, AAK1, CFAP73, USH2A, MYO6, SAMD9L, ZFAND5, MAN1A1, LMAN1, IARS1, ATM, HSPA5, WDR26, EPRS1, CCPG1, SRXN1, B4GALNT1, LASP1, APOL3, ARHGAP9,
DST, LPXN, ARIH2, IRF1, ASF1A, GOLM1, PHACTR1, ANXA2, PSMD4, CD200R1, PDCD4, PSMC4, EIF2AK1, NAP1L1, APOL2, UBR4, CCT3, ECPAS, OR10A6, MAF, CD38, UBE2G1, TARS1, STARD7, UCHL1,
SEPTIN1, C6orf62, TMEM135

Down-regulated or lower (1813):
KIF3C, XRCC3, COBLL1, ADCK2, ACOT7, TICRR, SPC24, DEPDC1, BCL9L, PRADC1, CASP10, NASP, ARID2, DUT, NRG3, CPT1A, PPP4R1, SFMBT2, DDX6, DEPDC1B, ARF6, IPO9, TJP2, DNAJC10, MAPK1,
EXOSC8, RAD18, CCDC50, ABHD15, PCLAF, LRIG1, TOR3A, HNRNPUL2, POLR2H, SRSF2, MCC, IFT25, SSBP4, CDK5RAP2, ADA, WNT10A, STK39, ATP13A3, SGO2, RB1, SGK1, DRAP1, RFC5, EXO1, DDAH1,
SELENOH, GPRIN1, LPGAT1, GSTK1, GLDC, DOT1L, LAMA5, THOC1, MCM8, EMP2, GGA2, SF3B3, RAD51D, DAXX, PRKD2, MLLT1, SLC43A3, ITPKB, WDR90, CDV3, SLC10A3, TIAM1, MBOAT2, TTPAL, PXDN,
ITPKA, STRBP, CHEK2, CHRAC1, RBL1, PHF2, OSBPL11, KCTD3, FOXM1, HMGB3, DEK, DPY19L4, TAF5, USF2, CST3, AKR7A2, SMARCC1, CYP7B1, FGFR1, AP3S1, CCND2, LSM5, RAB3IP, GANAB, MCMBP,
MTMR10, PDS5A, TAF9B, SRSF7, LGI2, RACGAP1, P2RY10, BCR, SORL1, HIRIP3, DCAKD, STRIP2, LDLRAD4, TLR7, SPNS1, MGAT5, PTGR3, DPEP2, PPP1CA, TFDP1, POLK, MIS12, CSNK1E, POLA2, KLHDC3,
LRR1, HOOK1, EIF4A3, ALDH5A1, IPO5, ANKRD52, FRMD8, IL4R, NLGN4X, METRNL, PPP1R16B, FBXO45, RPS6KA4, EZH2, TFAM, TMEM214, LRIF1, GLI3, RUNX3, WDHD1, ARRB2, TP53INP1, ATP2A3, NUDT7, BLM,
LRRC42, SVIP, ING1, CD47, BATF3, KDM1B, CENPK, NPR2, RHOA, IQGAP3, PEG10, TTF2, SMCO4, SNTB2, PGGHG, CKAP2L, CAV2, SUB1, SUV39H1, RAN, TMEM201, IL6ST, SOWAHC, NIPSNAP2, MAZ,
ZNF273, POLA1, GLB1, MTF2, XRCC1, ARHGAP33, MLEC, DIP2A, PYGO1, CCL3, ST8SIA2, PKN1, HACD2, EMB, NDNF, BUB1B, AP1S2, RAD51, KIFC1, OSBPL5, ITGB1BP1, RANGRF, USP13, CADM1, C1orf174,
RFC4, TIMELESS, UBA2, SHCBP1, SP2, SEMA4A, GPX4, LGALS1, SEH1L, BNC2, TTL, RASAL2, NOP56, UBE2C, HADH, ANKRD12, ACAP3, ADAMTS15, SLC20A1, STAU2, LAMP1, MCM7, DOK3, KANK2, ANO6,
MAP4K1, ST14, SKA1, ADI1, RNPS1, ANKRD13D, TMPRSS15, ST6GAL1, DERL3, RHPN2, UBE2E3, SNRPF, UBE2N, IKBKE, MAPK9, PLA2G12A, PRR12, E2F7, BRCA1, H1-10, GRN, KANK1, CCDC138, NUDT8, CTDSPL2,
SNX30, FREM2, SPC25, CERK, IGF2BP2, UQCRC1, HMG20B, SLC39A8, PIK3R2, ADAMTS2, BMAL2, ACOXL, SEPTIN8, GYG1, NLRX1, WDFY2, ATP5MC3, ATAD5, PPP2R5D, GATAD2A, POGLUT3, ORC6, TNFAIP3, TEX9, RPA3,
SMARCE1, FEZF1, CD70, COMMD8, ZNF280B, ALG6, HNRNPL, BIRC5, SRRM1, RUMY1, CCNF, SLC4A2, CENPA, SLFN11, GPATCH11, CD83, TCAF1, UBL4A, USP1, CAMK2D, LSM8, TASOR, TNFAIP8, SMC1A, PMVK,
ABI1, RGS1, TRNAU1AP, HCFC1, NFATC2IP, RALGPS2, CYTH3, KHSRP, NEGR1, UGT2B17, MYD88, TEAD4, CMTM6, RHBDF2, TTLL12, SAP130, TP53I13, ZNF367, YWHAB, TMSB4X, PTMS, MRE11, INPP5D, DSPP, NREP,
TRIM59, BSG, ACTR2, SRSF10, NUP50, MPG, UBALD2, HS2ST1, RASGRP3, ARF5, TFRC, TFAP2A, CLSPN, USP22, SPINT1, PBXIP1, LSM7, PCBP4, PERP, DTYMK, RAB36, CCNB1, PBX3, MYL12B, FARP1,
CHMP1A, UBE2S, OSBPL8, SREK1IP1, FOXRED2, PAQR8, CDC25A, STBD1, SENP1, ID2, OXCT1, CASP2, SANBR, IDH3A, CCR1, RCC1, HAUS5, PPM1G, CCNI, SACK1D, SGK3, NUP188, SOX4, TMED8, CENPH,
ERMP1, DDX39B, N4BP2, RAD51AP1, KIAA0930, OXSR1, DIS3L, TCF7L1, GLCE, PREB, ITM2C, ZNF704, ADGRA3, HYLS1, FANCE, REEP4, SLC25A37, TRIP10, RAB11FIP4, INPPL1, GINS4, SIRT1, FANCD2, RPS6KA3, WDTC1,
IRAG2, SHTN1, UBTF, UBE2T, ARHGAP19, ASL, NCBP1, KCNH8, DNA2, SRSF3, BMP2K, PDPK1, MFSD6, CDKN3, DHX15, RASA4, GPAT2, DPF3, POLR1A, QPCT, RAD21, ALCAM, ITGB3BP, VOPP1, ZNF107,
FOXRED1, CSF2RB, LPCAT1, LMO7, BDH1, CHRNA5, TMPO, GAS2, RTKN2, DCBLD2, CHTOP, UBXN11, POLD1, SPDL1, BCL2L12, SPIN4, SLC1A4, PPP3CA, DCBLD1, PACSIN2, BAG1, EHMT2, NEK2, DCK, ADD2,
THRAP3, METTL26, ZNF395, HNRNPR, KCNQ1, CABLES2, ARHGAP11A, TRIQK, CALU, ZDHHC2, GLMP, PRKD3, ST3GAL6, BCL7C, SUZ12, ARHGEF11, KCNQ3, KCNQ5, NAV2, GOLGA8H, SEPHS1, CORO1C, RCC2, SKA2, JUND,
BSPRY, ALMS1, GUCD1, FUS, PSTPIP2, ACOD1, BRI3BP, CYB5B, SORT1, TOP6BL, HNRNPA0, DHX9, VKORC1L1, HEYL, HDAC6, AHCY, ACTL6A, MKI67, ATP1A4, EEF2K, EIF4H, NAPRT, MCUB, POMK, ARID1B,
FN3KRP, PANK2, SUGP2, SELENON, MMUT, HLA-E, CFH, IRX5, MASTL, TEX30, MSH3, PNKD, CKS1B, MYB, MCM4, RNF5, SAPCD2, BLOC1S1, HLTF, CENPO, NAV1, KIF18A, PITPNC1, STXBP2, TMEM109,
CRTAC1, TADA1, ZWILCH, CNTRL, CKAP2, DGKH, TUBGCP4, JPH1, ARHGAP23, CPSF4, FLII, H2AX, RBM8A, ARPC4-TTLL3, PPP1CC, TIPIN, FAM168A, TP53, NAGA, PEDS1, UBR7, ATP5F1A, TAGLN2, CORO1A, FUT9,
ASH2L, DBI, PAICS, DAZAP2, MED13L, KHDC1, PIDD1, BRCA2, MEA1, AFG3L2, FCHSD2, TLE5, LEF1, EED, SSRP1, RAPH1, PRELID2, HMGN1, PPP4C, DCAF15, NRAS, NEMP2, CCNA2, C18orf54, CHMP4B,
LUZP1, DPY19L1, PABPN1, TCFL5, DEPTOR, ARHGAP6, LMO4, GALK1, MTUS1, PLEKHJ1, MYO1D, SFT2D2, SIVA1, MSL1, AP2A1, MTBP, PUSL1, THOP1, WSCD1, BRD3, SMYD2, HES6, COPRS, NPNT, IL16,
DOCK4, AP1S3, CTBP1, NUSAP1, CALM3, H3-3B, MECR, CGAS, APH1A, ACTN4, NDUFS8, BCAP29, PPIA, TNIK, SRP9, TSTD1, CNN2, SLAMF7, CDC6, PGAM4, NUP160, ARHGDIA, NKD2, FAM20B, COTL1,
RRP7A, STK11, ZDHHC14, SNX5, STAT1, STK17B, KNTC1, SH3KBP1, KNL1, RECQL, ASPM, ARL6IP6, PLEKHO1, WSB2, CENPL, MTA2, CLPTM1L, DGKZ, GGCT, ST3GAL5, CLSTN1, RNASEH2A, UGP2, YEATS4, PPDPF,
FIGNL1, MTMR4, NDC1, NTM, GGH, SUCLG2, SLC25A39, F11R, SEPTIN10, MIS18A, UBAC2, DDB2, CD109, NCAPG2, ETS1, FAM76B, SPARC, HNRNPA3, LSR, RNF34, NDUFS3, SLC37A4, DPEP3, ST8SIA4, PER2,
RALY, MAPK7, RFC2, RBMX, LDHA, MEX3D, ATP1B3, YWHAQ, NFYB, EIF4EBP2, NUCKS1, MRPL51, ABR, KLHL22, RPS6KB2, NLRC5, CDCA5, DCLRE1B, ACO1, KIF20A, SGCB, TXNDC17, CCHCR1, E2F8, MSH6,
ZNF521, ADAM15, ABHD17C, GMCL1, TIMM21, GATD1, FAM50A, ARHGAP18, IMPDH1, PAFAH1B3, MCM3, ZDHHC20, DONSON, PLCXD1, MYL12A, AKR1B1, TSR3, PEA15, RAB33B, MYO19, E2F1, RCAN2, SMC5, CHAC2, DNAJC13,
SCD5, CENPI, OBI1, STOX1, CLN6, CALM1, TACC1, GPSM2, TAF5L, MAGEA1, UBA7, DSCC1, TOP2A, PMEPA1, SCAMP5, HAT1, KIF2C, CELSR2, SYNGR2, PSMG1, LRRC14B, RRAD, GTF2A1, HAPLN4, PIK3AP1,
S100A11, LLGL1, TGFBR3, BTF3L4, GMNN, MDC1, COX8A, RAP1B, KIF15, ARHGDIB, CHAF1A, BUD13, PCNA, CLIC1, TEAD1, STMN1, NUP62, PPP1R14B, PAQR4, HSPG2, SAE1, SOX2, SEPTIN2, TBC1D9B, LRATD2,
SMARCB1, NEURL1B, ENOSF1, DUSP3, TUBA1B, GNAZ, CHAF1B, RUMY4, CRTAP, TRIP13, CNOT8, KCNA3, ARL4C, COMMD3-BMI1, CPSF7, ADNP2, TMX1, YBX1, SF3A2, SLAIN1, LONP1, TEDC2, MRTFB, FAR2, PNN,
ZNF275, PALD1, RPIA, GABPA, BUB1B-PAK6, ATAD2, LPIN2, WDR5, VIM, SPATS2L, GNG5, C1orf226, CBX3, MTHFD1, PPP2R3C, CD58, OGFRL1, TMA7, PKP4, FZD4, CYB561A3, ITGA6, C21orf58, WDR76, IGSF11,
SRSF4, KIAA1549L, CAMK1, WEE1, CAMTA1, FAM184A, VRK1, MYH10, HPSE, POTEF, PTPN12, MACROH2A1, HRH2, USP6NL, DCLRE1C, DAGLB, ARHGAP45, FAM81A, ODF2, PSMB9, MYCL, GPRC5D, FAM78A, HMGN2, RALB,
TMEM184B, ATP5F1D, JOSD1, ADAM10, HASPIN, GNAI1, SPAG5, DVL2, PNRC2, PARP1, EPN2, BAIAP2L1, CDCA7, ATP8B2, FOXP4, SMC3, DUSP4, ETV6, KLHL23, CDCA7L, TLE4, ENOPH1, RASA4B, SOX12, TMOD3,
NPHP4, PAF1, SLF1, UQCC2, RAB8B, RASSF4, REEP5, ATAD2B, UBXN2A, BTG3, FAABTP, MSL3, TMEM106C, PRKRA, C21orf91, COPS3, RANBP1, RRM1, UNC93B1, DR1, B3GLCT, SEPTIN6, SFXN2, LIMA1, ZDHHC6,
HNRNPU, ALDH6A1, L2HGDH, CKAP5, POLR1E, XRCC4, AKT3, RBBP4, PLCB3, KHK, GOLPH3, MPC2, RBX1, PRPF4, RILPL2, QKI, PCDH1, LDLR, HMCES, LRRK1, SH3BP1, PARP8, COLGALT1, IVNS1ABP, CCSAP,
TMBIM6, ABCB10, HDAC5, PTBP1, PDE3B, SASS6, DMXL2, HS6ST1, STARD5, EPAS1, NME2, LRRC20, CUTA, PFKL, GINS1, TRA2B, NCAPH, LRWD1, TYMS, UBTD2, PFAS, RRM2, TECR, CAV1, PDIA6,
GINS3, PM20D2, ANXA5, CYB5A, ITGA4, DUSP7, RBBP7, MACC1, CCDC149, PLP2, TBCD, MTFR2, SLC25A1, CEP57, DAB2, TOPBP1, SULF1, CD9, GJB2, NCAPD2, ACAA2, TACC3, ESCO2, PGBD5, SYNCRIP,
WLS, EPB41L2, AURKA, TLE3, POP5, SMARCC2, HP1BP3, PTPN7, GPRIN3, CTDSP2, SLC35B2, SESN1, CLCN5, SNX25, ERI1, DDIAS, GMPS, ELOB, KIF14, NEURL1, MAP3K21, PRKDC, GNL2, ARHGAP27, LRIG3,
HSD11B2, ATN1, CNOT7, LMNB2, LYPLA1, SELENOW, GNG7, CTSC, PRKCA, PROX1, NCAPG, RAI1, FZD6, ZGRF1, B4GALT2, MIA3, POLR2L, ZNF724, MAP4K4, MCU, POLD3, PBK, KHDRBS1, TSPYL2, CDCA3,
PIF1, CDC42BPG, TIMM17A, FIRRM, BTG2, NCAPH2, UNC13C, TPX2, C3orf70, C12orf75, SHISA5, CSNK1G2, TPRN, MRPS26, MOB1A, DHFR, MAP3K20, COPS7B, TJP1, RALGPS1, ANKRD44, CEP55, UHRF1, SLFN13, CREG1,
FIBP, TEC, GOLT1B, CDT1, EPB41L4B, CX3CR1, NSMF, LRRC45, MAPK13, CPNE2, PPIH, DENND3, SNRPD2, HACD3, PKMYT1, CSRP1, AP3M2, C22orf39, RMI1, SRSF1, ITPR3, SNRPE, FANCI, ITGB4, LRRC8C,
ASF1B, HNRNPA1, NUP155, CIP2A, HMGB2, AURKB, SPCS1, ELAVL1, ILF2, CCP110, TSPAN7, OGG1, PRKCE, HSD17B7, RFC3, ADAM8, RDX, FAM111B, C4orf46, IMPA2, CCNB2, PRKAR2B, CPAP, SPCS3, FKBP1A,
PIK3R3, AUTS2, PRG2, DOCK5, PLCG1, BTG1, MDFIC, NTAN1, CENPP, PDLIM3, NUP205, OVOL2, NUF2, PDXK, DLGAP5, SERBP1, PTGER4, CSTB, PROSER3, SET, GMFG, TCHH, ATP5F1B, DCXR, SYK,
RAB4A, WIPF1, CHD3, EPOP, GRIK4, NDC80, PLK2, EPHB6, ARHGEF26, SRGAP2B, TSPO, VDAC1, POLE, SMPD4, UBAC1, MYL6, GRK2, FAM111A, RUFY1, AMOTL1, GFPT1, NUDT1, HBEGF, DNMT1, FNIP2,
CCNE1, NETO2, MYO5B, EIF4A2, NNT, LHFPL6, TMOD2, OSBPL1A, RAB15, BUB1, CMIP, NRTN, PDIA4, GPR160, CEP78, HLA-DRA, H2AZ1, CS, CA2, SWAP70, LRRCC1, NUCB2, TSEN54, PLPP6, USB1,
PRPS2, SLC25A4, PTPRG, GNAI2, CDCA8, ILKAP, CCDC15, DPYSL2, C1orf198, PDXP, FANCC, MMD, DUSP22, CKS2, ANP32B, FAT1, PDE4DIP, SMARCD2, CHEK1, LMNB1, ECT2, SMARCA4, DERA, ARID5B, TSPAN33,
PRDM5, RECQL4, RCAN3, ATL3, BMP8B, PCYT2, MAPK1IP1L, WWC1, ASRGL1, INIP, YWHAH, SLC2A4RG, CDR2, GTSE1, PSMG2, KDM1A, PON2, MAL2, CARMIL2, TNFRSF1B, EXOSC10, KLHL5, OTULINL, SMC4, EPB41L1,
PCNT, PSIP1, DARS2, RNF138, ERO1A, GSDMD, SYNM, GALNT6, ZNF217, TMEM170B, ADCY1, RABL6, CPSF6, C9orf40, NAE1, JPT2, MCM5, E2F2, CENPE, ABRACL, ESRP1, KIF11, FAM161A, POGK, HNRNPAB,
ERCC6L, MIS18BP1, PCM1, SAC3D1, DAPP1, PRC1, JCHAIN, EFHD2, CENPF, HJURP, TRIM28, FLOT2, ITM2A, HAUS2, RAB11FIP1, DGCR8, ZMYND19, KIF4A, PTPN18, MAN1C1, TMEM164, CBLN2, ANKLE2, SLC38A5, DTL,
ATRNL1, MYO5C, LRP5, AKIP1, HMGXB4, CD79B, TRIM65, SSH3, NEDD1, DENND11, COMMD4, MZT1, HNRNPH3, ELF4, DCP2, HSPA14, TPI1, CITED2, LAMP5, ORAI2, SCML1, BRIP1, POP7, DGKD, TAF15,
RALA, NEMP1, INSR, SLC44A1, CDC20, DBF4, KPNA2, CXXC5, OTUD3, ZDHHC13, TTK, IL11, TEX15, CXXC1, ARID5A, CRIM1, PHC2, FGF13, COX6A1, PABIR2, JUP, LAX1, APBA2, MAD2L1, BARD1,
MAP4K2, LMF2, USP37, SEPTIN11, NRGN, HAUS1, CYCS, FBL, CTDSP1, LIN9, NDOR1, ITGB8, ALYREF, SPRED1, SPATA13, EXOSC9, RAPGEF5, SCARB2, MCM10, TMEM98, BAX, RNASEH2B, SLC29A1, SEMA5A, ZNF215,
SLCO4A1, NIN, CHTF18, IQGAP2, TBL1XR1, KPNB1, DNAJC5, MSH2, SPIDR, AKNA, STK4, MZT2B, MYBL2, NCAPD3, SLBP, FBH1, NUP93, POLR3K, MAT2A, TMSB10, FAR1, PSMC3IP, MYO1E, POLE3, DCPS,
CTHRC1, IRF2BP2, PRSS16, TENT5C, SLF2, MAPRE1, RMI2, RHOBTB2, AKT1, ENO2, BTBD3, MARCKS, PA2G4, PHF13, PHACTR2, HNRNPDL, U2AF1, DYNC2I2, IRF2BPL, HPGD, ACD, CCND3, TGFA, HBB, ILF3,
MMS22L, SIMC1, SPCS2, TRAM2, PXMP2, SLC15A4, UCP2, SPPL2B, JAKMIP1, NIPA1, MBNL3, LYPD6, SP3, STS, PPP2R5A, FAM107B, GPAA1, NADK2, TLCD3A, MSI2, TROAP, FN1, CSE1L, DSN1, TTC7A,
CENPQ, BTK, ZBTB18, SOAT2, APIP, XK, PBX2, EOGT, PTBP3, PIGX, CDC45, HDAC1, ARL6IP1, CENPW, PAXIP1, PRKCSH, ZFYVE19, S100A9, NRM, PGP, SCML2, NOD1, TMC8, SPINT2, GLUL,
SUN1, TLNRD1, ZDHHC23, ICMT, GXYLT1, TBC1D31, KIF22, PHF19, SUV39H2, MEAF6, BUB3, SLC27A2, TBC1D2B, SH3D19, RAB27A, THOC3, SESTD1, WDR1, RHOT2, SPINDOC, ARID3A, FANCA, CEP152, HNRNPF, DCLK2,
CDK4, PDLIM1, CDC42BPA, GEN1, ECI1, UBQLN4, TONSL, BASP1, MELK, EML6, RAVER2, SIN3A, NDUFV2, RGCC, CD53, FBXO5, LSM11, MBOAT7, CKLF, ANKRD18B, GINS2, PATL1, RPL39L, COMMD3, SAMD1,
GNPDA1, TMSB15B, PI4K2B, UXT, BTBD6, TXNDC16, SRGAP2, PHLPP1, ESPL1, TCF7L2, MAPK3, KBTBD2, NME4, SSBP2, MTMR12, RFWD3, UBE2Q2, MTCL1, ANLN, CDC42EP4, TXNDC5, PDK3, ADA2, DYRK2, RIMKLB,
CBFB, PDS5B, SF3B4, NSD2, POLD2, SLC26A4, USP28, LTB4R2, CENPN, FBXL7, CHST12, MAGOHB, ZWINT, SGO1, EMILIN1, CD48, UAP1L1, CHD4, PTPRD, RAD54L, SIPA1L3, XPO1, SNRPB, ARHGEF3, PTK2B,
HNRNPA2B1, CDH2, TCOF1, TRERF1, CHSY1, PRR14, PDE5A, PTPRA, ATP5MK, SNRNP25, NT5DC2, SYNDIG1, AKR1A1, SLC25A5, CENPU, CDK1, RAP2B, PHLDA1, PRPF38A, HNRNPD, JADE3, HNRNPUL1, HNRNPK, SPRED2, FABP5,
SMOC1, PPA2, SLC71A2, ISG20L2, MPC1, CABIN1, SMTN, METAP1, SELPLG, CYBA, RUBCN, XRCC2, EDEM1, TTF1, KIF20B, APAF1, PRR11, PITX1, NRBP2, FEM1B, NUP85, SEPTIN7, PLIN4, PFN1, USP49,
SLC31A1, CCNE2, MED14, HELLS, NATD1, MCUR1, MPHOSPH9, CDCA2, CAPRIN1, IL6R, PCP4, UCK2, RPS21, HPRT1, CCAR2, SLC19A1, ZFP36L2, DESI2, RUSC1, ANXA11, SLC25A15, SPINK2, TUBB, PLSCR4, CELF2,
CD59, TRIOBP, PAG1, MOGAT1, TMX4, LSM14B, ELOVL1, VEGFB, LRRC40, ARNT2, SUN2, TMEM183A, FKBP5, H2AZ2, ADCY8, CCDC14, GJD3, SH2D3C, SKI, TMEM97, STIL, CDK2, GAS6, DHCR24, FANCG,
RHNO1, TCF19, MXRA7, PLK4, NFE2L3, STK32C, TP73, CARMIL1, GMPPB, EGLN2, MDH1, HAUS6, BCL2L11, GAS2L3, PYGO2, NELFE, CTCF, TOP3A, SMC6, NONO, CASP8AP2, DDX46, STT3B, PARD3B, KIF23,
SLC25A40, CCM2, MELTF, KIF24, DNAJC9, CD44, PHF10, CD28, RAB23, POLE2, TMTC4, SYPL1, APEH, LRRC57, NAB1, NR2C2AP, LAPTM5, HOXB3, SHISA3, MCM6, CDC25C, CCDC34, ADISSP, MAP3K3, HPCAL1,
RBM17, ARHGAP1, RAD54B, MFHAS1, HDGF, CALM2, TMOD1, PRRC2A, EEIG2, CCDC134, KHDRBS3, XRCC5, TIMP2, TMCC3, NUAK1, WWC3, N4BP2L1, MND1, TMEM87B, TPM4, U2AF2, RPL41, GFI1, CALHM2, SUMO2,
PTPN3, KIFBP, AHNAK, TRAPPC1, ITGA8, FAM149A, RELL1, STK24, DDX39A, LDHB, KIF1C, MPND, LLGL2, FA2H, NUDT21, CHD7, DHDDS, CSK, STK38L, ISOC1, KLF11, CIRBP, ITPRIPL1, CENPB, INCENP,
UNG, PLK1, FEN1, LSM4, CARHSP1, SIGMAR1, KIF18B, TDG, TSHZ1, FLVCR1, SFXN1, PUM2, HEMGN, NUP58, HMGB1, MTR, CDK5RAP3, PIGS, CBX5, CCDC71L, CTDSPL, CDC7, UCK1, ABHD11, RBBP8,
CNTN1, CARD11, PECR, RALGAPA2, PTTG1, TK1, PALM2AKAP2, ICOSLG, BCL2L1, VPS72, CREB3L4, KLHL42, DCTPP1, ZNF672, ANP32A, ESYT2, UPF3A, ACER3, TCIRG1, ERI2, SLC25A10, NFKB1, UBE2I, PLXNC1, NUP107,
STPG3, CXADR, LSM2, EIF1AX, DAPK1, WBP11, FANCB, SHMT1, TMUB1, MEF2C, ACTR1B, PRXL2A, NHLRC3

Study: GSE178340
